# dexpanthenol-1844

Organism: Homo sapiens
Source: Harmonizome dataset CMAP Signatures of Differentially Expressed Genes for Small Molecules
Set type: small molecule perturbation
Association: gene-small molecule associations by differential expression of gene following small molecule perturbation
Measurement: gene expression by microarray

Increased expression (98):
ADCY3, AK1, ALDOB, AOPEP, ARHGAP26, ATF6B, BAZ1B, BLTP2, BLVRA, CASP6, CCPG1, CD70, CDC42BPA, CNOT4, CRIM1, CSF2RA, CYB561, DDX31, DND1, DTNA, DUSP1, EEF2KMT, EFNA3, ENC1, FAM86B1,
FBXO11, FDPS, GALNT10, GAMT, GAS6, GNS, GOLGA2, GPR153, HEMK2, HNRNPM, HNRNPU, HNRNPUL2, IL27RA, ING4, ISCA1, JMJD4, KCNA3, LRP3, MACO1, MANSC1, MLLT10, MTCL2, MYL12A, NCOA2, NEK1,
NFIC, NMT1, NR4A1, NR4A2, NSD3, NTSR1, NUP160, OGFOD2, PAFAH2, PAK1, PAPOLA, PDP1, PHTF2, PIAS4, PIK3R1, PMS2P3, R3HCC1L, RIPOR1, RNFT1, RPL5, SGSM3, SH3PXD2A, SIGLEC7, SIL1, SLC16A4,
SLC25A44, SLC35E3, SLC48A1, SMAD6, SNAI1, SOX4, SPN, TEX261, TFDP2, TICAM1, TTC23, UGCG, UTP18, VPS33A, ZHX3, ZKSCAN1, ZMYM2, ZNF276, ZNF324, ZNF510, ZNF552, ZNF668, ZNF816

Decreased expression (96):
- IFT46 (intraflagellar transport 46)
- SMA4
- RAB23 (RAB23, member RAS oncogene family)
- RGP1 (RGP1 partner of RAB6A GEF complex)
- SLC39A7 (solute carrier family 39 member 7)
- HSPBP1 (HSPA (Hsp70) binding protein 1)
- SNRPN (small nuclear ribonucleoprotein polypeptide N)
- GPATCH3 (G-patch domain containing 3)
- MRPL17 (mitochondrial ribosomal protein L17)
- LIN7A (lin-7 cell polarity scaffold A)
- POLM (DNA polymerase mu)
- MBTPS2 (membrane bound transcription factor peptidase, site 2)
- ADA2 (adenosine deaminase 2)
- ACO1 (aconitase 1)
- LINC00597 (long independently transcribed non-coding RNA 597)
- SHPK (sedoheptulokinase)
- SETD1B (SET domain containing 1B, histone lysine methyltransferase)
- FGGY (FGGY carbohydrate kinase domain containing)
- EPHX1 (epoxide hydrolase 1)
- GDAP2 (ganglioside induced differentiation associated protein 2)
- RNF122 (ring finger protein 122)
- DECR2 (2,4-dienoyl-CoA reductase 2)
- CCNT1 (cyclin T1)
- MBOAT2 (membrane bound glycerophospholipid O-acyltransferase 2)
- AVPI1 (arginine vasopressin induced 1)
- RHBDF1 (rhomboid 5 homolog 1)
- THRAP3 (thyroid hormone receptor associated protein 3)
- PLTP (phospholipid transfer protein)
- DNASE1L1 (deoxyribonuclease 1 like 1)
- CHMP1A (charged multivesicular body protein 1A)
- RNF126P1 (ring finger protein 126 pseudogene 1)
- ZNF331 (zinc finger protein 331)
- APOLD1 (apolipoprotein L domain containing 1)
- BAHCC1 (BAH domain and coiled-coil containing 1)
- TKFC (triokinase and FMN cyclase)
- CIAO3 (cytosolic iron-sulfur assembly component 3)
- TMEM134 (transmembrane protein 134)
- ZNF506 (zinc finger protein 506)
- NECAB3 (N-terminal EF-hand calcium binding protein 3)
- C1QTNF3 (C1q and TNF related 3)
- ZNF675 (zinc finger protein 675)
- H2BC10 (H2B clustered histone 10)
- TMEM267 (transmembrane protein 267)
- MRPL52 (mitochondrial ribosomal protein L52)
- MAP3K3 (mitogen-activated protein kinase kinase kinase 3)
- RHBDF2 (rhomboid 5 homolog 2)
- USP19 (ubiquitin specific peptidase 19)
- ZNF197 (zinc finger protein 197)
- ZDHHC11 (zDHHC palmitoyltransferase 11)
- GPRC5C (G protein-coupled receptor class C group 5 member C)
- URM1 (ubiquitin related modifier 1)
- TMEM184B (transmembrane protein 184B)
- MAPK3 (mitogen-activated protein kinase 3)
- MRPL28 (mitochondrial ribosomal protein L28)
- CCDC69 (coiled-coil domain containing 69)
- RRS1 (regulator of ribosome synthesis 1)
- WT1-AS (WT1 antisense RNA)
- ANAPC2 (anaphase promoting complex subunit 2)
- TRAPPC14 (trafficking protein particle complex subunit 14)
- POLR1HASP (POLR1H antisense, pseudogene)
- FLCN (folliculin)
- TAF15 (TATA-box binding protein associated factor 15)
- ANKRD40 (ankyrin repeat domain 40)
- CIC (capicua transcriptional repressor)
- PTCD2 (pentatricopeptide repeat domain 2)
- ZDHHC24 (zDHHC palmitoyltransferase 24)
- PRKRIP1 (PRKR interacting protein 1)
- SNHG20 (small nucleolar RNA host gene 20)
- LAIR2 (leukocyte associated immunoglobulin like receptor 2)
- ATG4A (autophagy related 4A cysteine peptidase)
- PTCD1 (pentatricopeptide repeat domain 1)
- CRY2 (cryptochrome circadian regulator 2)
- GIPC1 (GIPC PDZ domain containing family member 1)
- HP (haptoglobin)
- AKTIP (AKT interacting protein)
- LINS1 (lines homolog 1)
- STARD8 (StAR related lipid transfer domain containing 8)
- UNC13B (unc-13 homolog B)
- ADAP2 (ArfGAP with dual PH domains 2)
- RIN1 (Ras and Rab interactor 1)
- RNF2 (ring finger protein 2)
- ARHGEF1 (Rho guanine nucleotide exchange factor 1)
- EGR2 (early growth response 2)
- BBC3 (BCL2 binding component 3)
- TMEM177 (transmembrane protein 177)
- ZNF862 (zinc finger protein 862)
- CCDC25 (coiled-coil domain containing 25)
- MID1IP1 (MID1 interacting protein 1)
- TXNL4B (thioredoxin like 4B)
- ACVR2A (activin A receptor type 2A)
- ZNF571 (zinc finger protein 571)
- UBE2O (ubiquitin conjugating enzyme E2 O)
- STK16 (serine/threonine kinase 16)
- H2BC4 (H2B clustered histone 4)
- ZNF10 (zinc finger protein 10)
- FCHO1 (FCH and mu domain containing endocytic adaptor 1)
